Set: CPC005 MCF7 24H-vorinostat-10.0
Species: Homo sapiens
Database: Enrichr library LINCS L1000 Chem Pert
Set type: genes differentially expressed after treatment with a drug or compound
Resource: https://clue.io/

Up-regulated or higher (118):
ABCC3, ABR, ACO2, ACOX3, ADAM17, ADARB1, ADSL, AKR1C2, ALDH3A2, ANK2, APBB2, APOE, ARHGAP12, ATP6V0A1, AURKA, BAP1, BEST2, BIN3-IT1, BTN2A2, C10orf95, CA12, CACNA1D, CACNA1F, CALU, CAPN1,
CCDC144A, CCNA1, CCNA2, CCND2, CD3E, CDK13, CEP68, CEP85, CLASP2, CLEC4A, CLU, CMPK1, COL18A1, CPNE3, CREBL2, CRH, CRISP1, CRYGB, CRYGC, DAPK1, DDX52, DHRS12, DICER1, DKFZP434A062, DKK3,
DLGAP1, DMTN, DNAH3, DNAJC15, DPM2, DR1, DST, DUSP22, EDEM3, ELP4, ENSA, ERBB3, FAS, FBXO24, FRS2, FSHB, FYN, GADD45A, GADD45B, GALR2, GNAI3, GRK6, GTF2E2, HAB1, IGF1R,
IL17RC, IL1R1, IPO7, ISYNA1, ITGB4, KAT2B, KCNF1, KCTD14, KDM6A, MAP3K4, MARF1, MIA2, NCK1, NEU2, NOTCH1, NOX4, NSG2, OGFRL1, PCDH1, PIN1P1, PLS1, PLXND1, PPP1R3D, PPP6R1, PROM1,
PTK2B, PTPRF, QTGAL, RAB3GAP2, RELB, RIPOR1, RMC1, SDHAF3, SLC17A7, SNX6, SRCAP, SYTL2, TAF7L, TCP11L1, TEDC2, TLR5, VCAM1, ZNF862

Down-regulated or lower (119):
ARAP2, NVL, HFE, CROCC, RAC2, EVI2B, ARHGAP25, NPRL3, DEGS1, NIPSNAP1, AMD1, COA1, GAPDH, CGA, ADSL, LPGAT1, MNAT1, BSPRY, DNAI2, CYP1A1, BMP4, ELK4, DCAF7, FBRS, BICD2,
GABPA, CASK, APPBP2, FUBP1, FBLN2, SH3BP5, HLA-DMA, CLINT1, PSME2, AARSD1, ADAM5, NPAS2, MYL9, MVB12B, UBE3C, UBE2L6, CD207, BMP3, JPT2, GMIP, DDX43, GORASP2, ADD3, LAGE3, EPB41L1,
ARL2BP, AASDHPPT, NRF1, ACTR5, BMP7, C2CD2, CABIN1, PRR15L, DIAPH1, DUSP10, RAB3GAP1, ANKHD1, HGF, CADM4, FGFR2, BMP5, AP1M2, DNAH17, GABRR2, DUSP3, TAF6, DGKA, BAZ2A, USP14, EIF1,
ADCY2, EIF4A1, FBXO11, TCERG1, ATP2A3, KNG1, GPR161, DGCR6L, DVL2, BTN3A1, AGK, EBP, TMCO1, NR3C1, STAT5B, CHD3, CIRBP, CD244, EED, AMH, HUNK, PPP1CA, ANKRD27, SHB, ERAP1,
GLOD4, ASB1, LINC01565, FAM149B1, CD47, ARL6IP4, AGER, DTNA, NCK2, CLTB, CCL5, PRDX6, DNAJC4, CCHCR1, ASPN, JMJD6, DSP, CDKL5, CACNG2
